Organism: Homo sapiens
Source: Harmonizome dataset CMAP Signatures of Differentially Expressed Genes for Small Molecules
Set type: small molecule perturbation
Association: gene-small molecule associations by differential expression of gene following small molecule perturbation
Measurement: gene expression by microarray

Increased expression (99):
KLHL18, TRIM29, DAPK1, MAGEA6, OAS3, TBX5, BRF1, IFITM1, BBS9, HOXA10, CLGN, EYA3, CPQ, ISG15, TBXT, ASIC1, TBKBP1, HLA-DMA, HNMT, CALML5, SP100, ADAM12, IFI27, SULT4A1, FAM174B,
UCHL1, MRPS18C, MOGAT2, SIGLEC7, PKNOX1, PSMD11, DNAI2, ZCCHC24, CDC42EP3, EGFR, FGF22, ING2, CALD1, PLCG1, RUNX1, DDX60, KRT2, CD53, GSAP, KRT6B, SERHL2, PAOX, AKT2, SRSF7, DOK4,
RAC2, IFI6, IRF9, FKRP, LPCAT4, P2RY4, LMX1B, DMPK, ELL2, CUZD1, NR6A1, OSBP2, ICAM1, L3MBTL1, ARVCF, ARTN, LINC00472, TMPRSS2, INO80D, FBLN1, TMEM45A, TAPBP, TCP11L1, ARHGEF1, LEPR,
ABLIM3, SERGEF, SLC1A7, CLEC3B, RCHY1, KAT6A, FN1, ARL4D, RARA, IFIT1, AEBP1, ZNF197, FAM149B1, TBC1D2, MCF2L, SYT5, NOD2, OAS1, PCNX1, MMP11, URB2, CPM, ZMIZ2, HERC6

Decreased expression (98):
- GNG7 (G protein subunit gamma 7)
- GUSBP3 (GUSB pseudogene 3)
- FAM169A (family with sequence similarity 169 member A)
- CDC42EP1 (CDC42 effector protein 1)
- NFAT5 (nuclear factor of activated T cells 5)
- DEAF1 (DEAF1 transcription factor)
- PAFAH1B2 (platelet activating factor acetylhydrolase 1b catalytic subunit 2)
- DNMT3A (DNA methyltransferase 3 alpha)
- KRT15 (keratin 15)
- AP3M2 (adaptor related protein complex 3 subunit mu 2)
- SIX1 (SIX homeobox 1)
- IFNAR1 (interferon alpha and beta receptor subunit 1)
- ONECUT1 (one cut homeobox 1)
- ING4 (inhibitor of growth family member 4)
- ZNF205 (zinc finger protein 205)
- SLC7A2 (solute carrier family 7 member 2)
- EPPK1 (epiplakin 1)
- ZNF219 (zinc finger protein 219)
- STK16 (serine/threonine kinase 16)
- MAST3 (microtubule associated serine/threonine kinase 3)
- CNKSR2 (connector enhancer of kinase suppressor of Ras 2)
- UPK3B (uroplakin 3B)
- FBXO46 (F-box protein 46)
- GPX2 (glutathione peroxidase 2)
- CAMTA2 (calmodulin binding transcription activator 2)
- SYNC (syncoilin, intermediate filament protein)
- PCOTH (prostate and testis expressed opposite C1QTNF9B and MIPEP)
- IL17RA (interleukin 17 receptor A)
- SPRYD7 (SPRY domain containing 7)
- ATAD5 (ATPase family AAA domain containing 5)
- PIM2 (Pim-2 proto-oncogene, serine/threonine kinase)
- COPS7B (COP9 signalosome subunit 7B)
- NRSN2 (neurensin 2)
- CHM (CHM Rab escort protein)
- CRY2 (cryptochrome circadian regulator 2)
- CRIP1 (cysteine rich protein 1)
- SLC67A1-AS (SLC67A1 antisense RNA)
- MINDY1 (MINDY lysine 48 deubiquitinase 1)
- IL4R (interleukin 4 receptor)
- ZNF665 (zinc finger protein 665)
- PMM1 (phosphomannomutase 1)
- C5AR2 (complement C5a receptor 2)
- ARPIN (actin related protein 2/3 complex inhibitor)
- TMEM212 (transmembrane protein 212)
- ICAM4 (intercellular adhesion molecule 4 (Landsteiner-Wiener blood group))
- MTCP1 (mature T cell proliferation 1)
- EXD3 (exonuclease 3'-5' domain containing 3)
- CORT (cortistatin)
- SLC26A6 (solute carrier family 26 member 6)
- PSG4 (pregnancy specific beta-1-glycoprotein 4)
- SLC9A5 (solute carrier family 9 member A5)
- NEAT1 (nuclear paraspeckle assembly transcript 1)
- ITGA3 (integrin subunit alpha 3)
- DYSF (dysferlin)
- DNAJA4 (DnaJ heat shock protein family (Hsp40) member A4)
- KCNN4 (potassium calcium-activated channel subfamily N member 4)
- HPN (hepsin)
- PRR7 (proline rich 7, synaptic)
- PCDHB3 (protocadherin beta 3)
- SLC16A6 (solute carrier family 16 member 6)
- H1-3 (H1.3 linker histone, cluster member)
- IL20RA (interleukin 20 receptor subunit alpha)
- CCDC69 (coiled-coil domain containing 69)
- HNRNPUL2 (heterogeneous nuclear ribonucleoprotein U like 2)
- ALS2CL (ALS2 C-terminal like)
- MAPKBP1 (mitogen-activated protein kinase binding protein 1)
- PCBP3 (poly(rC) binding protein 3)
- IFT54 (intraflagellar transport 54)
- DSCAM (DS cell adhesion molecule)
- LOC729164
- PADI3 (peptidyl arginine deiminase 3)
- RIN1 (Ras and Rab interactor 1)
- ZNF280D (zinc finger protein 280D)
- CAPN5 (calpain 5)
- FIP1L1 (factor interacting with PAPOLA and CPSF1)
- FLT4 (fms related receptor tyrosine kinase 4)
- IRF6 (interferon regulatory factor 6)
- ZBTB22 (zinc finger and BTB domain containing 22)
- SLC16A10 (solute carrier family 16 member 10)
- ACTL8 (actin like 8)
- H4C4 (H4 clustered histone 4)
- PLCD1 (phospholipase C delta 1)
- SCGB2A2 (secretoglobin family 2A member 2)
- CLCN5 (Cl-/H+ antiporter 5)
- ZNF286A (zinc finger protein 286A)
- TM6SF1 (transmembrane 6 superfamily member 1)
- MICOS10P1 (MICOS10 pseudogene 1)
- CCDC25 (coiled-coil domain containing 25)
- ROM1 (retinal outer segment membrane protein 1)
- TEP1 (telomerase associated protein 1)
- LPXN (leupaxin)
- KCTD20 (potassium channel tetramerization domain containing 20)
- TIMM50 (translocase of inner mitochondrial membrane 50)
- LIN7B (lin-7 cell polarity scaffold B)
- ZNF778 (zinc finger protein 778)
- ZNF16 (zinc finger protein 16)
- PIP5K1A (phosphatidylinositol-4-phosphate 5-kinase type 1 alpha)
- CCDC85C (coiled-coil domain containing 85C)

Gene list: kinetin-6813
